Organism: Homo sapiens
Source: Harmonizome dataset CM4AI KOLF21J CRISPRi Gene Perturbation Atlas
Set type: gene perturbation
Association: gene-gene perturbation associations by differential expression of gene A following perturbation of gene B
Measurement: gene expression by RNA-seq

Increased expression (217):
ACTL10 ZIC4 APOL6 ENTHD1 MYBPHL LYZL4 GNGT2 PCDHB6 GPRC5A LAMP3 IHO1 FRK LMX1A CIROZ ERVFRD-1 C22orf42 PCDHGA3 H3C14 COX8C SSTR1 NCF1 HES5 FGL2 ERAS RAET1G
CD6 PGLYRP2 GPR52 IGFL3 PRICKLE4 CAMP PTGFR PNMA5 S100A1 COL15A1 OR5V1 MUC22 CRYGA HLA-DRB5 TAS2R19 TBC1D3 GNG13 COPZ2 CXorf65 BMP8A MFAP5 ADAD2 FHL5 MS4A15 CX3CR1
DRGX CLEC14A NKX2-6 WDR38 RAB6D SELP GBP3 RPL10L KRABD1 CD300LF MYH8 APOBEC3A ACOD1 CALHM5 SPMIP1 PNMA6F PRRT1B CIMAP1B LHFPL7 CFAP141 SPATA46 CABCOCO1 MAGIX SELL TPTE
TLR8 CACNA1S LRIT1 OR51B5 GOLGA6L4 MAL ITK C1QTNF9 LSP1 C4orf50 TIMD4 OOSP1 PLD4 MTMR11 ATP2B3 CCR3 EXOC3L4 COXFA4L2 TMC8 GOLGA8J GOLGA6A PRM1 CYSLTR1 CRYBB2 ARR3
KLHL6 EHF C10orf120 KRT13 SMYD1 FCN3 TCF21 GABRR2 MAPK11 CSF3R PLGLB1 CALHM3 SLC6A17 LRRN4 LAMB4 PCDHAC2 TSPAN19 CYP2D6 CTSW SYNGR4 PDCD1LG2 PTHLH ITGA10 IGF2 THBD
VWA7 IFITM5 CGB1 RANBP3L FADS6 TGM5 CCDC87 APOL3 FGF6 PTCRA PANO1 CLEC2B ANGPTL5 ANXA8 CCDC89 MRGPRX3 MT1M RPEL1 FUT6 FGF17 TMEM52B UBASH3A MMP1 GPX2 RTN4RL2
CCDC9 ABCF3 DCLK1 CWC25 ANKRD44 DHX33 DEFB131B OLFM3 DDB1 KRT10 ATP5MF BRICD5 P2RX7 VCX HIKESHI REEP5 DTX2 EBAG9 ANKRD55 ZNF71 PAXIP1 ACY1 ZBTB5 BLOC1S6 KCND2
LIN28A C6orf118 CTSV IGIP POLR3K MCTP1 KDELR2 C1QBP CSNK1D TMPRSS6 TNFSF4 NID1 CASS4 ACTN4 RPS15A SLC35D2 FBXO27 MAP1LC3B2 KHDC3L DEFB134 RCC2 FAM9B POLR2A COPS2 DDTL
MED27 ABHD13 BCDIN3D CRYBG2 RFXANK CRNKL1 ATP6V1G1 CRYAB LARGE1 BRD2 STARD7 ORMDL3 LOC124902694 STX4 HSD17B4 SLC6A6 BOD1

Decreased expression (104):
- BRINP3 (BMP/retinoic acid inducible neural specific 3)
- IFIT2 (interferon induced protein with tetratricopeptide repeats 2)
- ZNF492 (zinc finger protein 492)
- ACP7 (acid phosphatase 7, tartrate resistant (putative))
- NOTO (notochord homeobox)
- CD160 (CD160 molecule)
- NPR2 (natriuretic peptide receptor 2)
- EMCN (endomucin)
- SGCA (sarcoglycan alpha)
- ICAM5 (intercellular adhesion molecule 5)
- CXCL14 (C-X-C motif chemokine ligand 14)
- FUT3 (fucosyltransferase 3 (Lewis blood group))
- ITIH4 (inter-alpha-trypsin inhibitor heavy chain 4)
- OR2B6 (olfactory receptor family 2 subfamily B member 6)
- MMP28 (matrix metallopeptidase 28)
- NALCN (sodium leak channel, non-selective)
- EIF2D (eukaryotic translation initiation factor 2D)
- NDRG1 (N-myc downstream regulated 1)
- SLC16A8 (solute carrier family 16 member 8)
- PDZD9 (PDZ domain containing 9)
- PLIN4 (perilipin 4)
- PLA2G4E (phospholipase A2 group IVE)
- ADGRG7 (adhesion G protein-coupled receptor G7)
- PCDHGB4 (protocadherin gamma subfamily B, 4)
- TNNI1 (troponin I1, slow skeletal type)
- ZFP92 (ZFP92 zinc finger protein)
- TERB1 (telomere repeat binding bouquet formation protein 1)
- CALR3 (calreticulin 3)
- SMIM38 (small integral membrane protein 38)
- LY6G6D (lymphocyte antigen 6 family member G6D)
- ABLIM3 (actin binding LIM protein family member 3)
- CPNE8-AS1 (CPNE8 antisense RNA 1)
- EFCAB9 (EF-hand calcium binding domain 9)
- SEZ6L (seizure related 6 homolog like)
- CFAP100 (cilia and flagella associated protein 100)
- ARFIP1 (ARF interacting protein 1)
- DESI1 (desumoylating isopeptidase 1)
- VGF (VGF nerve growth factor inducible)
- TPM1 (tropomyosin 1)
- DLGAP4 (DLG associated protein 4)
- TCF24 (transcription factor 24)
- PCDHB14 (protocadherin beta 14)
- PDCL2 (phosducin like 2)
- CD164L2 (CD164 molecule like 2)
- GDPD4 (glycerophosphodiester phosphodiesterase domain containing 4)
- OPN1SW (opsin 1, short wave sensitive)
- LURAP1L (leucine rich adaptor protein 1 like)
- PRRT1 (proline rich transmembrane protein 1)
- MTMR9 (myotubularin related protein 9)
- ZSCAN22 (zinc finger and SCAN domain containing 22)
- MYO7A (myosin VIIA)
- SP140 (SP140 nuclear body protein)
- MAP3K2 (mitogen-activated protein kinase kinase kinase 2)
- RTKN (rhotekin)
- TMEM63B (transmembrane protein 63B)
- SLC4A5 (solute carrier family 4 member 5)
- KCNE3 (potassium voltage-gated channel subfamily E regulatory subunit 3)
- GNL3L (G protein nucleolar 3 like)
- HMOX1 (heme oxygenase 1)
- SLC25A20 (solute carrier family 25 member 20)
- LYG2 (lysozyme g2)
- APH1B (aph-1B gamma-secretase subunit)
- RBBP5 (RB binding protein 5, histone lysine methyltransferase complex subunit)
- MORN1 (MORN repeat containing 1)
- CEP104 (centrosomal protein 104)
- ZNF395 (zinc finger protein 395)
- SRRT (serrate, RNA effector molecule)
- ANKRD36B (ankyrin repeat domain 36B)
- ELF4 (E74 like ETS transcription factor 4)
- SLC16A6 (solute carrier family 16 member 6)
- CYB561 (cytochrome b561)
- CACNA1I (calcium voltage-gated channel subunit alpha1 I)
- MTX3 (metaxin 3)
- ADISSP (adipose secreted signaling protein)
- PCGF3 (polycomb group ring finger 3)
- CFAP144 (cilia and flagella associated protein 144)
- SNAP91 (synaptosome associated protein 91)
- PDE7B (phosphodiesterase 7B)
- PAG1 (phosphoprotein membrane anchor with glycosphingolipid microdomains 1)
- NDUFB7 (NADH:ubiquinone oxidoreductase subunit B7)
- TMEM209 (transmembrane protein 209)
- HMX2 (H6 family homeobox 2)
- SYTL3 (synaptotagmin like 3)
- TAF1A (TATA-box binding protein associated factor, RNA polymerase I subunit A)
- EMP3 (epithelial membrane protein 3 (MAM blood group))
- PGS1 (phosphatidylglycerophosphate synthase 1)
- SELENOI (selenoprotein I)
- ALDH9A1 (aldehyde dehydrogenase 9 family member A1)
- SFXN4 (sideroflexin 4)
- XRCC2 (X-ray repair cross complementing 2)
- GALNT7 (polypeptide N-acetylgalactosaminyltransferase 7)
- GOPC (golgi associated PDZ and coiled-coil motif containing)
- IER3 (immediate early response 3)
- CHCHD1 (coiled-coil-helix-coiled-coil-helix domain containing 1)
- SPTLC2 (serine palmitoyltransferase long chain base subunit 2)
- BICC1 (BicC family RNA binding protein 1)
- RFC3 (replication factor C subunit 3)
- SNTB2 (syntrophin beta 2)
- MEST (mesoderm specific transcript)
- ZMYM6 (zinc finger MYM-type containing 6)
- CKB (creatine kinase B)
- SNX5 (sorting nexin 5)
- MAPKAP1 (MAPK associated protein 1)
- FOXM1 (forkhead box M1)

Gene set: TEAD4
TEA domain family member 4. This gene product is a member of the transcriptional enhancer factor (TEF) family of transcription factors, which contain the TEA/ATTS DNA-binding domain. It is preferentially expressed in the skeletal muscle, and binds to the M-CAT regulatory element found in promoters of muscle-specific genes to direct their gene expression. Alternatively spliced transcripts encoding distinct isoforms, some of which are translated through the use of a non-AUG (UUG) initiation codon, have been described for this gene. [provided by RefSeq, Jul 2008] (NCBI Entrez Gene Database, 7004)
